# Tucatinib_A-427

Organism: Homo sapiens
Source: Harmonizome dataset Tahoe Therapeutics Tahoe 100M Perturbation Atlas
Set type: drug perturbation
Association: gene-drug perturbation associations by differential expression of gene following drug perturbation
Measurement: gene expression by RNA-seq

Tucatinib perturbation in A-427 cell line (Tahoe Therapeutics)

Increased expression (100):
NLGN1, YAP1, LOC112694756, TENM3, WWOX, POTEF, HSPA8, ZSWIM6, RRM2, HNRNPA1, HSP90AB1, PCDH9, EPHA6, ITGB1, CLTC, HUWE1, MGAT4C, SEMA3C, USP9X, ANKS1B, TBL1XR1, PEG10, PDK4, ROBO2, HIVEP2,
EIF4G2, MPG, BRD2, SKIL, EEF2, PPP6R3, GAPDH, NCKAP1, DYRK1A, ATP11A, DYNC1H1, PHLDA1, CPOX, TBK1, UBR4, PHC3, FOXM1, SLC7A11, CALR, ARRDC3, NUMA1, RPL3, PIK3R3, BCL6, XPO1,
LDHA, NCAPD2, PSMD2, GASK1B, NR4A2, GOLIM4, PCBP2, MEF2C, AXIN2, LRMDA, MBD5, PRELID2, TOP2A, TENT2, TIPARP, SCD, NR4A3, TFG, MYL6, PRH1, SPTAN1, FAM169A, STIP1, DSCAM, RPL4,
ATP2C1, ARHGAP12, MYH9, KDM3A, PSME4, MED13L, ATP11B, ZFYVE16, SPTBN1, COPA, WAC, HELZ, IPO7, PDE7A, ZNF638, STAT3, YBX1, CUL4B, KIAA0319, MLF1, OGA, PAPOLA, PER1, SON, SNX13

Decreased expression (100):
VIM, AREG, PTMA, SMURF2, EHBP1, SLC2A3, MYL12B, RERE, RASAL2, ANKRD12, DPYD, ALDH1A1, CLDN1, BIRC6, EIF4G3, SERPINB2, SBF2, TMSB10, SRGAP1, SEMA3A, ANXA1, PCDH7, NR5A2, TPT1, IFIH1,
NABP1, ERC1, CARD16, RPL35A, NEBL, EGFR, ZBTB20, STARD4, RPS27A, RPS6, SYT1, GCG, RPS3, ACTG1, CMIP, RABGAP1L, TM4SF1, VDAC1, RPL26, RPS24, NF1, EGR1, AKAP12, KPNB1, KCNQ5,
SPATS2, ZNF804A, EIF5B, MARCHF4, TSPAN5, RPL37A, DLC1, TMEM123, CELF2, HMGA1, EDN1, R3HDM2, ANKRD28, TFPI, UBE2E2, RTN4, NAP1L1, AGAP1, USP34, RPL7A, RPL37, TRIO, CUX1, DTNA, MAP4,
WSB1, RPL11, BPTF, SMARCC1, NCOR1, LMO7, MYL12A, SPIDR, RPL34, SRPK2, YWHAB, RPLP1, KHDRBS1, FEZ2, UAP1, TMEM41B, MTAP, RAP1GDS1, PHF20, GNL3, BRI3BP, RPS8, BCAS3, R3HDM1, RPS12
